CPC006 PC3 24H-pik-90-10.0
Homo sapiens, Enrichr library LINCS L1000 Chem Pert

Set type: genes differentially expressed after treatment with a drug or compound
Resource: https://clue.io/

Up-regulated or higher (23):
AGK, AK2, CA4, RELB, JAG2, CYP2E1, BLM, CAP2, CLN5, HDAC6, VPS26C, ALDOB, RSU1, MRM2, DBP, DPY19L4, CASP10, DNAH3, CTSE, FUBP1, BHLHE40, KCNJ5, DUSP22

Down-regulated or lower (21):
- ADH5 (alcohol dehydrogenase 5 (class III), chi polypeptide)
- ANKRA2 (ankyrin repeat family A member 2)
- ANXA11 (annexin A11)
- APC2 (APC regulator of Wnt signaling pathway 2)
- BZW1 (basic leucine zipper and W2 domains 1)
- CACYBP (calcyclin binding protein)
- CALML4 (calmodulin like 4)
- CCDC81 (coiled-coil domain containing 81)
- CFLAR (CASP8 and FADD like apoptosis regulator)
- DDX5 (DEAD-box helicase 5)
- DIP2A (DIP2 acetate--CoA ligase A)
- FPGS (folylpolyglutamate synthase)
- GGTLC2 (gamma-glutamyltransferase light chain 2)
- GPR176 (G protein-coupled receptor 176)
- GRN (granulin precursor)
- KCNJ12 (potassium inwardly rectifying channel subfamily J member 12)
- PTPRC (protein tyrosine phosphatase receptor type C)
- SCRN1 (secernin 1)
- STIMATE (STIM activating enhancer)
- TCP11L1 (t-complex 11 like 1)
- TRAM2 (translocation associated membrane protein 2)
